# Entrectinib_COLO 205

Organism: Homo sapiens
Source: Harmonizome dataset Tahoe Therapeutics Tahoe 100M Perturbation Atlas
Set type: drug perturbation
Association: gene-drug perturbation associations by differential expression of gene following drug perturbation
Measurement: gene expression by RNA-seq

Entrectinib perturbation in COLO 205 cell line (Tahoe Therapeutics)

Increased expression (100):
- SCD (stearoyl-CoA desaturase)
- PTBP3 (polypyrimidine tract binding protein 3)
- MAN1A1 (mannosidase alpha class 1A member 1)
- SNTB1 (syntrophin beta 1)
- RNF43 (ring finger protein 43)
- FTH1 (ferritin heavy chain 1)
- B4GALT5 (beta-1,4-galactosyltransferase 5)
- NRIP1 (nuclear receptor interacting protein 1)
- SYNE2 (spectrin repeat containing nuclear envelope protein 2)
- IFNGR1 (interferon gamma receptor 1)
- YAP1 (Yes1 associated transcriptional regulator)
- RAD51B (RAD51 paralog B)
- STK24 (serine/threonine kinase 24)
- MAP3K1 (mitogen-activated protein kinase kinase kinase 1)
- PRKG1 (protein kinase cGMP-dependent 1)
- CPEB4 (cytoplasmic polyadenylation element binding protein 4)
- TMEM62 (transmembrane protein 62)
- UTY (ubiquitously transcribed tetratricopeptide repeat containing, Y-linked)
- SPRED1 (sprouty related EVH1 domain containing 1)
- CD46 (CD46 molecule)
- PDZD8 (PDZ domain containing 8)
- ACSL3 (acyl-CoA synthetase long chain family member 3)
- DSCAML1 (DS cell adhesion molecule like 1)
- CERS6 (ceramide synthase 6)
- VCL (vinculin)
- DAB2 (DAB adaptor protein 2)
- HS2ST1 (heparan sulfate 2-O-sulfotransferase 1)
- ETNK1 (ethanolamine kinase 1)
- ABHD2 (abhydrolase domain containing 2, acylglycerol lipase)
- GSK3B (glycogen synthase kinase 3 beta)
- NCKAP5 (NCK associated protein 5)
- SERINC5 (serine incorporator 5)
- ARHGEF12 (Rho guanine nucleotide exchange factor 12)
- SIPA1L2 (signal induced proliferation associated 1 like 2)
- ATP10B (ATPase phospholipid transporting 10B (putative))
- FAT1 (FAT atypical cadherin 1)
- SP3 (Sp3 transcription factor)
- DST (dystonin)
- PRELID2 (PRELI domain containing 2)
- MYH9 (myosin heavy chain 9)
- ARGLU1 (arginine and glutamate rich 1)
- TBL1XR1 (TBL1X/Y related 1)
- ZSWIM5 (zinc finger SWIM-type containing 5)
- ZBTB20 (zinc finger and BTB domain containing 20)
- ENOX1 (ecto-NOX disulfide-thiol exchanger 1)
- ACTR3 (actin related protein 3)
- USP54 (ubiquitin specific peptidase 54)
- TC2N (tandem C2 domains, nuclear)
- GPCPD1 (glycerophosphocholine phosphodiesterase 1)
- NCOA2 (nuclear receptor coactivator 2)
- FAAH2 (fatty acid amide hydrolase 2)
- BICRAL (BICRA like chromatin remodeling complex associated protein)
- SH3RF1 (SH3 domain containing ring finger 1)
- H1-0 (H1.0 linker histone)
- ACSL1 (acyl-CoA synthetase long chain family member 1)
- PTK2 (protein tyrosine kinase 2)
- PHLDA1 (pleckstrin homology like domain family A member 1)
- VPS13B (vacuolar protein sorting 13 homolog B)
- BCL2L1 (BCL2 like 1)
- VPS13C (vacuolar protein sorting 13 homolog C)
- FRK (fyn related Src family tyrosine kinase)
- ZDHHC20 (zDHHC palmitoyltransferase 20)
- SCAPER (S-phase cyclin A associated protein in the ER)
- DENND4C (DENN domain containing 4C)
- SREBF1 (sterol regulatory element binding transcription factor 1)
- PHC3 (polyhomeotic homolog 3)
- PANK3 (pantothenate kinase 3)
- WDFY3 (WD repeat and FYVE domain containing 3)
- SORBS1 (sorbin and SH3 domain containing 1)
- SCNN1A (sodium channel epithelial 1 subunit alpha)
- SH3GLB1 (SH3 domain containing GRB2 like, endophilin B1)
- PLCB1 (phospholipase C beta 1)
- PEX7 (peroxisomal biogenesis factor 7)
- TNFRSF21 (TNF receptor superfamily member 21)
- ZFP36 (ZFP36 zinc finger CCCH-type)
- ANXA11 (annexin A11)
- RFX7 (regulatory factor X7)
- KDM6A (lysine demethylase 6A)
- PELI2 (pellino E3 ubiquitin protein ligase family member 2)
- TGFBR2 (transforming growth factor beta receptor 2)
- AOPEP (aminopeptidase O (putative))
- NDFIP2 (Nedd4 family interacting protein 2)
- ASPM (assembly factor for spindle microtubules)
- FKBP9 (FKBP prolyl isomerase 9)
- SLC37A1 (solute carrier family 37 member 1)
- ABCA1 (ATP binding cassette subfamily A member 1)
- CYP3A5 (cytochrome P450 family 3 subfamily A member 5)
- OAS3 (2'-5'-oligoadenylate synthetase 3)
- LRCH1 (leucine rich repeats and calponin homology domain containing 1)
- BRWD3 (bromodomain and WD repeat domain containing 3)
- UTRN (utrophin)
- FBXL17 (F-box and leucine rich repeat protein 17)
- MARCHF7 (membrane associated ring-CH-type finger 7)
- ARHGEF28 (Rho guanine nucleotide exchange factor 28)
- PHC2 (polyhomeotic homolog 2)
- TMEM51 (transmembrane protein 51)
- SRRM2 (serine/arginine repetitive matrix 2)
- LPIN1 (lipin 1)
- MALT1 (MALT1 paracaspase)
- GBE1 (1,4-alpha-glucan branching enzyme 1)

Decreased expression (100):
TPT1, B2M, HSPA5, HSP90B1, GAPDH, PTMA, LMO7, HLA-B, LCN2, SQSTM1, EZR, ANXA2, PKM, EGR1, P4HB, RNF213, MBNL2, CALR, CANX, AHI1, GCLC, FTL, EIF1, RPS6, PERP,
RPL35A, FOS, IFI6, INTS6, EPSTI1, IRF1, RAB7A, NDRG1, MORF4L2, TMSB10, STAT1, GMDS, RPLP1, RPL23, RRBP1, SEC31A, RPL34, UBC, LYZ, HLA-E, PDIA3, SP100, LOC102724023, HLA-C, RIGI,
ACTG1, DNAJC3, GOLGB1, S100A6, MX2, P4HA1, S100A10, ATP1B1, PABPC1, RAB1A, IFI27, ENO1, GFPT1, RPL19, HLA-A, C6orf132, ERO1A, PARP14, RPS8, NT5C3A, RPS24, ITGA6, GOLGA4, ANKHD1, HSP90AA1,
WDR45B, UGDH, ARL6IP1, RPS19, TTC3, RPL26, IFIT3, PRRC2C, RPL31, HM13, MYO1E, MX1, TSC22D1, ARF1, HDLBP, EPHB2, SPDYA, UBR2, KDM3A, AREG, FUS, VDAC1, HNRNPA2B1, RPL12, MT2A
